# CRCGN014_HEPG2_3H:E11

Organism: Homo sapiens
Source: Harmonizome dataset Carcinogenome Chemical Perturbation Carcinogenicity Signatures
Set type: small molecule perturbation
Association: gene-small molecule perturbation associations by differential expression of gene following small molecule perturbation
Measurement: gene expression by L1000 assay

dehydroisoandosterone 40.0 um perturbation at 3 h in HEPG2 (Carcinogenome)

Increased expression (35):
DDIT4, RRS1, MLLT11, SHB, RELB, ANO1, NR3C1, KIFBP, CLPX, CXCL2, TRIB3, DYRK3, EGR1, CCP110, CARMIL1, MYC, INPP4B, LPAR2, ABCC5, SCRN1, MEF2C, PCK2, PIH1D1, ID2, RPS6KA1,
LARP6, IER3, RAB21, CCDC85B, ADORA2B, ETS1, PADI2, IKZF1, EVI2A, CMAS

Decreased expression (48):
- ZNF586 (zinc finger protein 586)
- FASTKD5 (FASTK mitochondrial RNA regulator 5)
- ST6GALNAC2 (ST6 N-acetylgalactosaminide alpha-2,6-sialyltransferase 2)
- UBE3C (ubiquitin protein ligase E3C)
- ANKRD10 (ankyrin repeat domain 10)
- RALA (RAS like proto-oncogene A)
- YTHDF1 (YTH N6-methyladenosine RNA binding protein F1)
- IDH1 (isocitrate dehydrogenase (NADP(+)) 1)
- LDHD (lactate dehydrogenase D)
- PSRC1 (proline and serine rich coiled-coil 1)
- SUPV3L1 (Suv3 like RNA helicase)
- HSPB1 (heat shock protein family B (small) member 1)
- CASP7 (caspase 7)
- PRPF4 (pre-mRNA splicing tri-snRNP complex factor PRPF4)
- G3BP1 (G3BP stress granule assembly factor 1)
- CDC25B (cell division cycle 25B)
- THAP11 (THAP domain containing 11)
- IARS2 (isoleucyl-tRNA synthetase 2, mitochondrial)
- DNAJA3 (DnaJ heat shock protein family (Hsp40) member A3)
- GRWD1 (glutamate rich WD repeat containing 1)
- ZMIZ1 (zinc finger MIZ-type containing 1)
- BLCAP (BLCAP apoptosis inducing factor)
- TLR4 (toll like receptor 4)
- TXLNA (taxilin alpha)
- ATP6V1B2 (ATPase H+ transporting V1 subunit B2)
- NR2F6 (nuclear receptor subfamily 2 group F member 6)
- SPTLC3 (serine palmitoyltransferase long chain base subunit 3)
- KEAP1 (kelch like ECH associated protein 1)
- SNX11 (sorting nexin 11)
- LRP10 (LDL receptor related protein 10)
- MAP4K4 (mitogen-activated protein kinase kinase kinase kinase 4)
- CCDC92 (coiled-coil domain containing 92)
- THAP3 (THAP domain containing 3)
- TCTN1 (tectonic family member 1)
- ZNF587B (zinc finger protein 587B)
- KANSL2 (KAT8 regulatory NSL complex subunit 2)
- MTO1 (mitochondrial tRNA translation optimization 1)
- BCL2L10 (BCL2 like 10)
- ABCB6 (ATP binding cassette subfamily B member 6 (LAN blood group))
- CCNF (cyclin F)
- EBLN2 (endogenous Bornavirus like nucleoprotein 2)
- SAFB2 (scaffold attachment factor B2)
- KHDC4 (KH domain containing 4, pre-mRNA splicing factor)
- FAAP100 (FA core complex associated protein 100)
- PLEKHJ1 (pleckstrin homology domain containing J1)
- SPACA9 (sperm acrosome associated 9)
- OXA1L (OXA1L mitochondrial inner membrane insertase)
- EDC4 (enhancer of mRNA decapping 4)
